Organism: Homo sapiens
Source: Harmonizome dataset Tahoe Therapeutics Tahoe 100M Perturbation Atlas
Set type: drug perturbation
Association: gene-drug perturbation associations by differential expression of gene following drug perturbation
Measurement: gene expression by RNA-seq

Increased expression (100):
- IGF2 (insulin like growth factor 2)
- DDX1 (DEAD-box helicase 1)
- MAP1B (microtubule associated protein 1B)
- LGR5 (leucine rich repeat containing G protein-coupled receptor 5)
- ITPRID2 (ITPR interacting domain containing 2)
- TENT5A (terminal nucleotidyltransferase 5A)
- CD36 (CD36 molecule (CD36 blood group))
- HIF1A (hypoxia inducible factor 1 subunit alpha)
- NAMPT (nicotinamide phosphoribosyltransferase)
- MAP3K1 (mitogen-activated protein kinase kinase kinase 1)
- ARHGEF12 (Rho guanine nucleotide exchange factor 12)
- SPTBN1 (spectrin beta, non-erythrocytic 1)
- TPST1 (tyrosylprotein sulfotransferase 1)
- ARHGAP9 (Rho GTPase activating protein 9)
- ARID5B (AT-rich interaction domain 5B)
- ZFC3H1 (zinc finger C3H1-type containing)
- AOPEP (aminopeptidase O (putative))
- HAND2 (heart and neural crest derivatives expressed 2)
- ADGRG6 (adhesion G protein-coupled receptor G6)
- MEIS2 (Meis homeobox 2)
- BIRC6 (baculoviral IAP repeat containing 6)
- PTEN (phosphatase and tensin homolog)
- RNF145 (ring finger protein 145)
- NEK7 (NIMA related kinase 7)
- FOXO3 (forkhead box O3)
- RTN4 (reticulon 4)
- LAMC1 (laminin subunit gamma 1)
- PDE3A (phosphodiesterase 3A)
- GNA13 (G protein subunit alpha 13)
- SSH1 (slingshot protein phosphatase 1)
- GPCPD1 (glycerophosphocholine phosphodiesterase 1)
- DST (dystonin)
- EEF2 (eukaryotic translation elongation factor 2)
- MEIS1 (Meis homeobox 1)
- KCTD3 (potassium channel tetramerization domain containing 3)
- NPEPPS (aminopeptidase puromycin sensitive)
- USPL1 (ubiquitin specific peptidase like 1)
- HAS2 (hyaluronan synthase 2)
- ACSL3 (acyl-CoA synthetase long chain family member 3)
- MINDY2 (MINDY lysine 48 deubiquitinase 2)
- APP (amyloid beta precursor protein)
- ARRDC3 (arrestin domain containing 3)
- PELI1 (pellino E3 ubiquitin protein ligase 1)
- SET (SET nuclear proto-oncogene)
- REV3L (REV3 like, DNA directed polymerase zeta catalytic subunit)
- XPO1 (exportin 1)
- USP3 (ubiquitin specific peptidase 3)
- EYA1 (EYA transcriptional coactivator and phosphatase 1)
- GNG2 (G protein subunit gamma 2)
- WDR45B (WD repeat domain 45B)
- UHMK1 (U2AF homology motif kinase 1)
- LONRF2 (LON peptidase N-terminal domain and ring finger 2)
- MBNL2 (muscleblind like splicing regulator 2)
- TMF1 (TATA element modulatory factor 1)
- SRPK2 (SRSF protein kinase 2)
- ARHGAP5 (Rho GTPase activating protein 5)
- BRWD1 (bromodomain and WD repeat domain containing 1)
- MYO6 (myosin VI)
- RAB30 (RAB30, member RAS oncogene family)
- ABCA5 (ATP binding cassette subfamily A member 5)
- CORO1C (coronin 1C)
- ITGA1 (integrin subunit alpha 1)
- FCHSD2 (FCH and double SH3 domains 2)
- ANGPT1 (angiopoietin 1)
- NUFIP2 (nuclear FMR1 interacting protein 2)
- SEMA3C (semaphorin 3C)
- ADAM9 (ADAM metallopeptidase domain 9)
- GIGYF2 (GRB10 interacting GYF protein 2)
- USP12 (ubiquitin specific peptidase 12)
- PRPF8 (pre-mRNA processing factor 8)
- ARL8B (ARF like GTPase 8B)
- CLCN3 (Cl-/H+ antiporter 3)
- CASC3 (CASC3 exon junction complex subunit)
- NAA50 (N-alpha-acetyltransferase 50, NatE catalytic subunit)
- SLC41A2 (solute carrier family 41 member 2)
- CDON (cell adhesion associated, oncogene regulated)
- HERC4 (HECT and RLD domain containing E3 ubiquitin protein ligase 4)
- RUNX1T1 (RUNX1 partner transcriptional co-repressor 1)
- PAFAH1B1 (platelet activating factor acetylhydrolase 1b regulatory subunit 1)
- FKBP10 (FKBP prolyl isomerase 10)
- ATP6V0A1 (ATPase H+ transporting V0 subunit a1)
- FDFT1 (farnesyl-diphosphate farnesyltransferase 1)
- SLITRK6 (SLIT and NTRK like family member 6)
- CDC73 (cell division cycle 73)
- CHRM3 (cholinergic receptor muscarinic 3)
- L1CAM (L1 cell adhesion molecule)
- NFE2L1 (NFE2 like bZIP transcription factor 1)
- ZNF148 (zinc finger protein 148)
- VEGFA (vascular endothelial growth factor A)
- NCKAP1 (NCK associated protein 1)
- FNBP1 (formin binding protein 1)
- EFTUD2 (elongation factor Tu GTP binding domain containing 2)
- ARHGAP21 (Rho GTPase activating protein 21)
- CTNNA1 (catenin alpha 1)
- BDKRB2 (bradykinin receptor B2)
- ZBTB1 (zinc finger and BTB domain containing 1)
- TANC1 (tetratricopeptide repeat, ankyrin repeat and coiled-coil containing 1)
- MSMO1 (methylsterol monooxygenase 1)
- CAB39 (calcium binding protein 39)
- PCTP (phosphatidylcholine transfer protein)

Decreased expression (100):
- LSAMP (limbic system associated membrane protein)
- NRG1 (neuregulin 1)
- NALF1 (NALCN channel auxiliary factor 1)
- VCL (vinculin)
- PRKCA (protein kinase C alpha)
- RBMS3 (RNA binding motif single stranded interacting protein 3)
- HSP90B1 (heat shock protein 90 beta family member 1)
- EXT1 (exostosin glycosyltransferase 1)
- THSD4 (thrombospondin type 1 domain containing 4)
- ZSWIM6 (zinc finger SWIM-type containing 6)
- LRFN5 (leucine rich repeat and fibronectin type III domain containing 5)
- CUX1 (cut like homeobox 1)
- ACTG1 (actin gamma 1)
- MCL1 (MCL1 apoptosis regulator, BCL2 family member)
- LINGO2 (leucine rich repeat and Ig domain containing 2)
- TRIB2 (tribbles pseudokinase 2)
- BCAS3 (BCAS3 microtubule associated cell migration factor)
- PTPRD (protein tyrosine phosphatase receptor type D)
- CPED1 (cadherin like and PC-esterase domain containing 1)
- HSPA5 (heat shock protein family A (Hsp70) member 5)
- RPL23 (ribosomal protein L23)
- ZNF804A (zinc finger protein 804A)
- RPS6 (ribosomal protein S6)
- HSP90AA1 (heat shock protein 90 alpha family class A member 1)
- MSI2 (musashi RNA binding protein 2)
- BICD1 (BICD cargo adaptor 1)
- TPT1 (tumor protein, translationally-controlled 1)
- MED13 (mediator complex subunit 13)
- UNC5C (unc-5 netrin receptor C)
- SMYD3 (SET and MYND domain containing 3)
- CADM2 (cell adhesion molecule 2)
- NPAS2 (neuronal PAS domain protein 2)
- SYT1 (synaptotagmin 1)
- ST6GALNAC3 (ST6 N-acetylgalactosaminide alpha-2,6-sialyltransferase 3)
- MAPK10 (mitogen-activated protein kinase 10)
- SLIT2 (slit guidance ligand 2)
- GSE1 (Gse1 coiled-coil protein)
- BMPR2 (bone morphogenetic protein receptor type 2)
- GULP1 (GULP PTB domain containing engulfment adaptor 1)
- ANTXR1 (ANTXR cell adhesion molecule 1)
- DNAH14 (dynein axonemal heavy chain 14)
- SP100 (SP100 nuclear body protein)
- IGFBP3 (insulin like growth factor binding protein 3)
- COL1A1 (collagen type I alpha 1 chain)
- P4HB (prolyl 4-hydroxylase subunit beta)
- PABPC1 (poly(A) binding protein cytoplasmic 1)
- EFNA5 (ephrin A5)
- SMURF2 (SMAD specific E3 ubiquitin protein ligase 2)
- TLE4 (TLE family member 4, transcriptional corepressor)
- TPM1 (tropomyosin 1)
- AKAP12 (A-kinase anchoring protein 12)
- TIMP3 (TIMP metallopeptidase inhibitor 3)
- MBTD1 (mbt domain containing 1)
- PDZRN3 (PDZ domain containing ring finger 3)
- AFF3 (ALF transcription elongation factor 3)
- MYO1E (myosin IE)
- PTMA (prothymosin alpha)
- EIF1 (eukaryotic translation initiation factor 1)
- GAPDH (glyceraldehyde-3-phosphate dehydrogenase)
- IMMP2L (inner mitochondrial membrane peptidase subunit 2)
- IER3 (immediate early response 3)
- RPL19 (ribosomal protein L19)
- RAD51B (RAD51 paralog B)
- BPTF (bromodomain PHD finger transcription factor)
- RPTOR (regulatory associated protein of MTOR complex 1)
- PARD3 (par-3 family cell polarity regulator)
- NAP1L1 (nucleosome assembly protein 1 like 1)
- PBX1 (PBX homeobox 1)
- INTS6 (integrator complex subunit 6)
- RAB7A (RAB7A, member RAS oncogene family)
- MAML2 (mastermind like transcriptional coactivator 2)
- RPS19 (ribosomal protein S19)
- CDH13 (cadherin 13)
- EGR1 (early growth response 1)
- GREM2 (gremlin 2, DAN family BMP antagonist)
- DIAPH2 (diaphanous related formin 2)
- ZCCHC7 (zinc finger CCHC-type containing 7)
- ROBO1 (roundabout guidance receptor 1)
- GMDS (GDP-mannose 4,6-dehydratase)
- TMSB10 (thymosin beta 10)
- GBE1 (1,4-alpha-glucan branching enzyme 1)
- TPM4 (tropomyosin 4)
- AGAP1 (ArfGAP with GTPase domain, ankyrin repeat and PH domain 1)
- VIM (vimentin)
- AUTS2 (activator of transcription and developmental regulator AUTS2)
- DACH2 (dachshund family transcription factor 2)
- CADM1 (cell adhesion molecule 1)
- ROBO2 (roundabout guidance receptor 2)
- HNRNPC (heterogeneous nuclear ribonucleoprotein C)
- PPM1D (protein phosphatase, Mg2+/Mn2+ dependent 1D)
- PALM2AKAP2 (PALM2 and AKAP2 fusion)
- ASH1L (ASH1 like histone lysine methyltransferase)
- UBR5 (ubiquitin protein ligase E3 component n-recognin 5)
- TCF12 (transcription factor 12)
- TAF1D (TATA-box binding protein associated factor, RNA polymerase I subunit D)
- CANX (calnexin)
- EGFR (epidermal growth factor receptor)
- TIMP2 (TIMP metallopeptidase inhibitor 2)
- NREP (neuronal regeneration related protein)
- IL1RAPL1 (interleukin 1 receptor accessory protein like 1)

Gene set: Omeprazole (sodium)_CHP-212
Omeprazole (sodium) perturbation in CHP-212 cell line (Tahoe Therapeutics)
